Gene list: doxazosin-4988
Species: Homo sapiens
Database: Harmonizome dataset CMAP Signatures of Differentially Expressed Genes for Small Molecules
Set type: small molecule perturbation
Association: gene-small molecule associations by differential expression of gene following small molecule perturbation
Measurement: gene expression by microarray

Increased expression (99):
HDLBP, IZUMO4, VIM, PLAC4, TBX2, GFER, KITLG, CD79B, TTC9, HOXB2, CYP2A6, AKAP4, GDF5, CD22, C22orf46P, PTPN21, NUP214, EXOSC1, SPINK1, ICA1, ATF7IP, ALDOB, H3C7, LIME1, CABIN1,
UROD, KIF21B, TEF, UCHL1, LIMK1, TMEM53, EEF1D, CDKN2D, CCDC88A, DMBT1, MMP25, DGCR2, FAM182B, ELSPBP1, FUS, TTLL5, MUC2, MMP14, ARHGEF38, TTLL1, CYP2C9, PIK3CD, PKD1L1-AS1, SNN, C10orf95,
VPS37A, MAFF, SFI1, INSL5, MIER2, TRIM14, ZFHX2, RGS20, FOXG1, ACSBG1, CADM3, DYRK1A, ETV5, NR4A1, MID1, VEGFB, MYL4, ABCB6, GNRH2, TLR2, RBFOX1, CCR1, RSPH14, INHBA, TNN,
LPAR4, UCN, DHRS12, SUGCT, PRB1, CHAC1, KIF5A, PAX8, MIIP, SAYSD1, TK2, MBD2, NR0B2, TCP10L, IL4R, OGFR, POPDC3, ZNF37BP, PTGIS, MYH14, TRPC1, AKR1C1, PPP2R1B, NR5A2

Decreased expression (99):
A1CF, ACSL4, AGPAT3, AKT1, ALKBH4, APBB3, APH1A, ARHGEF16, ARID3B, ARMC6, ASH1L, BBC3, BCL9, BICRA, C14orf93, C1orf35, CCDC121, CGA, CMKLR2, CNNM4, CST6, CYP1A1, CYP2R1, DDB1, DDIT3,
DUSP2, DYNC2H1, EEF2KMT, EIF2S3, EPPK1, ERMAP, FAAH, FER, GCA, GINS4, GUSBP3, HDAC4, HMOX1, IFI27, IFI6, KIAA0319L, KLF11, KYAT1, LMBR1L, LRIG1, LRRC61, MAGI1, MAP3K1, MED15, MRPL2,
MSMB, MUL1, MVP, NBEAL2, NME5, PADI2, PARD6A, PDIA3, PIP5K1C, PKN1, PLEKHM2, PNPLA6, PRICKLE3, PRR14L, PRRG2, PTPN14, RAB5B, RALGPS2, RECQL4, RHPN1-AS1, ROM1, RPAP1, RPL23AP32, SERPINH1, SGTA,
SLC26A6, SMPD2, SMPDL3B, SNHG3, SPHK1, SPIDR, SPRYD7, SULT2B1, SUZ12P1, TCTN1, TRIM25, TYW1, UAP1L1, VPS33A, WDR13, WDR76, WDR82, XAB2, ZBTB48, ZBTB6, ZNF551, ZNF767P, ZNF804A, ZSCAN26
